# prednicarbate

Organism: Homo sapiens
Source: DSigDB
Evidence: expression signature from Connectivity Map microarrays

Down in MCF7 cells (1):
- ZNF652 (zinc finger protein 652)

Down in PC3 cells (2):
PLAU, COL5A2

Up in PC3 cells (7):
- DUSP1 (dual specificity phosphatase 1)
- EFNB2 (ephrin B2)
- NAV2 (neuron navigator 2)
- NNMT (nicotinamide N-methyltransferase)
- PLAT (plasminogen activator, tissue type)
- PLIN2 (perilipin 2)
- SNAI2 (snail family transcriptional repressor 2)
